# Baf155 Subunit Genesis Basal GSE114351 1

Organism: Mus musculus
Source: Enrichr library RNAseq Automatic GEO Signatures Mouse
Set type: genes differentially expressed between conditions of a GEO RNA-seq study

Up-regulated or higher (250):
Abracl, Acacb, Adamts19, Adarb2, Angpt1, Arid3c, Arl4d, Ascl1, Atp10d, Atp2c1, Atp6-ps, B3galnt2, BC024139, Birc5, Blvra, Brinp2, Brwd1, C1ql3, Calb1, Calb2, Ccdc121rt2, Ccdc9b, Cd59a, Cdc7, Cdca7,
Cdh22, Cdh7, Cenpa, Cenpi, Cenpk, Cep57, Cep83, Cfap300, Chic2, Chrna3, Clcc1, Clybl, Cmc4, Cngb1, Cox7c-ps1, Cpne7, Crabp1, Crb1, Csmd3, Cyp26b1, D830039M14Rik, Dcbld2, Dcn, Ddn, Dio2,
Dleu7, Dll3, Dlx1, Dlx5, Dlx6, Dna2, Dpp10, Dscc1, Dtnbp1, Dynlt1b, Dynlt1c, Dynlt1f, Ebf2, Ebpl, Edar, Efcab7, Elmod2, Erbb4, Ermard, Eya2, Fam184b, Foxn4, G0s2, Gad1, Gad2,
Glcci1, Glipr2, Gm10182, Gm10644, Gm11346, Gm13237, Gm15501, Gm16042, Gm26992, Gm45062, Gm5776, Gm6473, Gm8209, Gm9923, Gmnn, Gpat3, Gpr26, Gpr61, Greb1l, Gria4, Grik2, Gsx2, Hat1, Helt, Hepacam2,
Herc4, Hmgn2, Hrk, Htr2c, Htra1, Hypk, Ibsp, Insm2, Kcnh8, Kcnj5, Kirrel2, Klhl35, Kndc1, Lcorl, Lhx1, Lhx5, Lhx9, Lin28b, Lmo2, Lrig3, Lrp1b, Lurap1l, Lyrm9, Lyz2, Mab21l1,
Mad2l1, Map3k20, Ebf3, Mbip, Mc1r, Med6, Mis18a, Mitf, Pfn2, Msx3, Mtif2, Neb, Nek11, Nhlh2, Nlk, Nmbr, Nnat, Npm2, Nr0b1, Nr2f2, Nr6a1, Nrxn3, Nup37, Nxph1, Olig2,
Olig3, Ormdl1, Pax6, Pcdh1, Pcdha2, Pcdhb10, Pcgf1, Pcp4, Pdgfra, Pid1, Pip5k1b, Pisd-ps2, Pla2g4c, Plekha1, Pole2, Ppic, Prdm13, Prim1, Ptgr3, Ptpn14, Pxylp1, Rad54b, Rasal1, Rcan2, Rfc3,
Rfc4, Rffl, Rnasel, Rnf122, Rnf13, Rnf7, RP24-77E13.10, Rxfp3, Saxo6, Scd3, Shisal1, Sim1, Ska1, Slc18a2, Slc32a1, Slc35g2, Slc6a1, Slc6a9, Slc7a3, Slco1a6, Slf1, Slitrk3, Snapc3, Snhg11, Sntg1,
Sp9, Spc24, St18, St8sia4, Synpr, Tafa1, Tcim, Tcta, Tdg-ps, Teddm2, Tent5a, Tex29, Tfap2a, Tfrc, Tigd3, Tle1, Tll1, Tmc7, Tmem123, Tmem132e, Tmem176b, Tmem181a, Tmem181b-ps, Tmem47, Tmem98,
Trim43b, Trp73, Tshz1, Tstd3, Tube1, Ube2t, Unc13c, Unc5c, Uncx, Vcan, Vipr1, Wif1, Wls, Wnt5a, Xntrpc, Yeats4, Zcwpw1, Zdhhc21, Zfp1006, Zfp760, Zfp810, Zfp820, Zfp983, Zfp991, Zfp992

Down-regulated or lower (250):
9330132A10Rik, Abhd4, Ablim1, Ak3, Aldoc, Angptl2, Apobec1, Aqp4, Arhgap29, B3glct, B4galt5, Bmp7, Bmpr1b, Camk1d, Card19, Cbfa2t2, Cbln2, Cbs, Ccdc80, Cdh10, Cdh4, Cdh6, Cdh8, Cdkl5, Cdon,
Celsr1, Cldn3, Clstn2, Clvs1, Col16a1, Col4a6, Cplx1, Cpt1a, Creb3l2, Csf1, Csmd2, Ctnnd2, Cxcl12, Cyria, Dapp1, Dgki, Dhrs4, Dipk2a, Dkk3, Dlgap1, Dmrt2, Dmrta1, Dok5, Dok6, Dtx1,
Dync1i1, Egfl6, Emid1, Eml2, Eomes, Hlf, Epb41l3, Etl4, Etv5, Ezr, F2r, Fam107b, Fam174b, Fam53b, Fbln2, Fbln7, Fgfbp3, Fhip1a, Fhod3, Focad, Fosl2, Frem2, Frmd4a, Frrs1l, Gas1,
Gask1b, Gem, Gm10313, Gm6210, Gm7367, Gm8756, Gm9081, Gm9821, Gpd2, Gpr156, Heg1, Herc3, Hs3st1, Hs3st3a1, Hs3st4, Hs6st2, Hspa12a, Ifitm2, Igfbp3, Igfbp5, Il31ra, Inhbb, Iqschfp, Itpk1, Itprid1,
Itprid2, Jph1, Kcnh5, Elk3, Kcnk10, Kcnk5, Kctd12, Kif26b, Klf3, Klhl5, Lama1, Lama5, Lancl3, Lingo4, Lipg, Lix1, Lmo7, Lpar1, Lrrc1, Luzp2, Ly6g6e, Lypd6, Lzts1, Marchf4, Mdfic,
Medag, Megf10, Hgf, Mif, Mims2, Mlc1, Mllt3, Mmd2, Mmp14, Mpped1, Myh14, Myo6, Napepld, Nav2, Nek6, Neurod1, Neurod4, Neurog2, Nfatc1, Nfatc2, Ninj1, Nlgn1, Npr3, Nrg1, Nrg3,
Nrip1, Nrn1, Nrp1, Ntn4, Nwd1, Nyap2, Opcml, Orai1, Osbpl5, Osbpl6, Paqr8, Pde1b, Pdlim3, Pdlim4, Pdpn, Pea15a, Peak1, Phf19, Pkdcc, Plekhf2, Plppr1, Pou3f1, Pou3f2, Pou3f3, Ppp1r16b,
Ppp1r1b, Ppp1r3g, Prdm16, Prex1, Prickle1, Prokr1, Prss23, Ptgfrn, Ptprj, Ptx3, Pmp22, Tns1, Pygb, Qrfpr, Rai14, Rasgef1b, Rbfox1, Rgma, Rassf4, Rlbp1, Rpl30-ps9, S1pr3, Satb1, Satb2, Scrn1,
Sema5a, Sla, Serinc5, Sfrp1, Sfxn5, Shisa2, Slc14a1, Slc14a2, Slc1a3, Slc22a23, Slc4a4, Smarcc1, Snta1, Sorl1, Srebf1, Sstr2, Stc2, Ston1, Tac2, Tagln2, Tanc1, Tecta, Tfap2c, Tfap2d, Thsd4,
Tifa, Tle4, Tmem132b, Tmem50b, Tmem74, Tmtc1, Tnc, Tox, Trim2, Trim9, Tshr, Ttc28, Ttc9, Uaca, Unc5d, Ust, Vcl, Veph1, Vxn, Wipi1, Wscd1, Zbtb38, Zfp827, Zhx2, Zyx

Study: GSE114351
